P2RX7
Homo sapiens, Harmonizome dataset LINCS L1000 CMAP CRISPR Knockout Consensus Signatures

purinergic receptor P2X, ligand gated ion channel, 7. The product of this gene belongs to the family of purinoceptors for ATP. This receptor functions as a ligand-gated ion channel and is responsible for ATP-dependent lysis of macrophages through the formation of membrane pores permeable to large molecules. Activation of this nuclear receptor by ATP in the cytoplasm may be a mechanism by which cellular activity can be coupled to changes in gene expression. Multiple alternatively spliced variants have been identified, most of which fit nonsense-mediated decay (NMD) criteria. [provided by RefSeq, Jul 2010] (NCBI Entrez Gene Database, 5027)

Link: https://ncbi.nlm.nih.gov/gene/5027
Set type: gene perturbation
Association: gene-gene associations by differential expression of gene A following perturbation of gene B
Measurement: gene expression by L1000 assay

Increased expression (250):
TIMM22, XIC, CD9, HBD, MICAL2, CEACAM6, CD3D, LBH, FKBP11, GALNT1, RALGDS, IFNAR1, HMGCS1, GSTA4, FGFBP1, CXCL5, CDH17, LEF1, ASS1, TRIB2, BEX3, CA12, PCDH9, CHAC1, HTRA1,
JAG1, PPBP, ZIC1, PRUNE2, WT1, CYFIP2, GSPT2, PALLD, XYLT1, CXADR, PRPF4, CXCL8, NEO1, UCHL1, RXRA, ALDH5A1, TFPI2, LAPTM4B, SPOCK2, CD1B, GALC, CEACAM5, CTSD, MMP9, NOTCH3,
PRKCA, COLGALT2, MMP12, IKBKE, PSME4, ARHGAP22, EFNB2, IRF4, CNTN1, CXCL13, MYO5A, COG7, TPM4, CLNS1A, PI3, CHGB, BPGM, BMP7, PF4, ADO, PLBD1, PEG10, BASP1, PTK2B, CHI3L1,
NDRG4, SLC7A7, SPTLC2, YME1L1, SERPINI1, FIS1, SSBP2, CEACAM8, CD2, SMC1A, SMAD7, MLLT11, MGAM, SNCA, INHBA, MAP9, S100A8, ZNF394, ACAN, MAGED1, PMEL, PERP, TRIM32, CST7, BBOX1,
TASP1, BAMBI, SPINK2, DCT, SOCS2, KRT6A, LRRN3, GPRC5A, BPHL, IGLL1, LCK, S100A9, WDR7, ABCG2, SERINC5, POU2AF1, ALDH3B1, PDE4D, ALOX5AP, BCAS3, AUTS2, ARSL, ABCC4, TCAF1, RPS26,
FXYD2, AAMDC, XCL1, LGSN, NUDT11, GFAP, NETO2, DIPK1A, NFATC3, TSPAN6, NEDD9, GALNT14, HACD1, AP2B1, ZNF329, ITK, SLC2A3, TLK2, IGFBP2, LYRM4, SLC6A4, ZNF274, SHROOM2, ARMCX6, ZFP36L2,
MYH9, GPM6A, CD4, ZNF91, KRT1, FLRT3, GJA1, PADI4, CORO2B, CYP1B1, FPR1, PNMA2, ITPRID2, ZNF43, PRKCQ, EHD3, ZAP70, CTNND1, LTA4H, EPHX2, TRAPPC3, SLC47A1, SPINT2, LTBP1, ATP8B1,
ATP6V1D, NCOR1, ZMAT3, LGALS3, CD44, TRIM9, KRTAP1-1, COL9A2, STAT4, TGM2, PRMT3, CNOT4, UTP14A, POMZP3, FBN2, NRG1, HAS2, NYNRIN, BPIFA1, ABCF1, CD177, TARBP1, FAM30A, SIX2, S100A12,
FDXR, FBXW2, TMEM158, CD52, TBX2, SYNE1, CD8A, P3H2, STK38, CCDC81, ITGA8, CD1E, PON3, RIT1, PPP2R5E, NAMPT, IL2RG, DOCK10, POMT1, IRS2, PFKM, TACC2, ROGDI, SSX1, AKR1B1,
LIPC, ACTR2, ASB8, ARHGEF3, YLPM1, RAD23B, CCN6, MARCHF8, CUX1, FCN1, PAPSS2, COG5, ZSCAN18, NVL, NOX1, RGS20, BPI, KCNS1, PTP4A1, CKAP4, AGO1, NKX2-1, NAT10, TCEAL1, FOXD1

Decreased expression (250):
SFRP1, DNAJA3, EIF5A, FABP4, EEF1A2, COL15A1, RPS4Y1, AZGP1, TFPI, MGLL, IGF1, NPY1R, ITIH5, SERPINA1, BST2, HSPB8, FGF13, COL14A1, CFD, ABCA8, PSCA, CXCL14, CPE, CFH, CD36,
GREM1, CHN1, CXCL12, SLC43A3, PRDX2, SORBS1, ACKR3, PTGIS, HSPB1, PLIN2, PDGFRL, CHRDL1, DCN, PTGER3, AQP1, ISL1, CAV1, ADIRF, PLK1, KRT23, FBLN2, OPHN1, LUM, TPBG, ADH1B,
FZD6, ADIPOQ, OGN, GATM, TBX3, SERPINF1, RTN2, C3, HOXA5, PLIN1, TBC1D9, EGR3, RARRES2, DEFB1, NNMT, MFAP5, ALDH1A3, LGALS13, HBB, MPZL2, LCP1, TMT1A, PDE2A, PLPP2, DHRS2,
GRAMD2B, CFI, PLAT, LYZ, MSX1, FILIP1L, MDFIC, G0S2, C1R, ALB, NSDHL, GCH1, WNT5A, CLEC2B, CILP, GOLGA8A, PEG3, S100A4, DCPH1, TCIM, HSD17B2, CYB5R2, NLGN4X, COL6A2, CXCR4,
SCD5, C1S, SERPINA5, SELENOP, MOXD1, RHOBTB3, MTUS1, CA2, POLR2I, SPARC, POLR2D, CDCA4, RGS5, DMTF1, CLIC2, MT1E, MYH11, NID1, ISG15, MMP7, SLCO4A1, CYBA, CST3, ADAMTS5, LAMA2,
HS2ST1, AOX1, IGFBP5, SST, SPARCL1, MGP, TJP3, COL3A1, SLC75A1, PDZRN3, AOC3, ENPP2, RNASET2, EGR1, FOXF1, ANXA10, ACKR4, IMPA2, TSPAN13, ARID4A, SCD, UCP2, MCAM, MX2, IL13RA2,
P2RY14, CTSH, GPX3, HYOU1, BCAR3, UGT2B28, BCAP31, LGALS3BP, STC1, MMD, TIA1, ITPR3, LMO2, DIO2, CEP170, ADRA2A, TMEM45A, GLT8D2, RUFY3, CASP2, MYBPC1, A2M, BSG, SDC2, DAXX,
OAZ1, SCNN1A, SLIT2, TMEM47, IRF8, DPT, ECM1, PSMA7, IGF2BP3, PDE1A, CYRIA, PPP1R1A, IRAK3, SUB1, OASL, FBLN1, CX3CL1, IL6, KRT18, MMP1, NDC80, CD40, CHEK2, SDC4, LAMP5,
ECM2, MXRA5, SLC27A6, ACADVL, ITGB1BP1, THYN1, TFF3, CLDN10, PDZD2, SEMA3G, RNF167, LHFPL6, WFDC2, MAN1A1, MYLK, MYO1C, STARD13, OSR2, CAPN6, THAP9-AS1, ANO1, CDS1, CD93, SCUBE2, LINC00623,
PROM1, PPL, MEOX1, ACTG2, SRPX, GABRP, CCL19, RPL10, CCL8, KCNAB1, TIMM17B, RELN, CRABP1, KLHL23, HHEX, ASPN, AGPAT2, PNN, CST6, LEPR, DHRS3, TFF1, ADH1C, ACSL4, HOXC6
